Gene set: CPC005 A375 24H-ethopropazine hydrochloride-10.0
Species: Homo sapiens
Database: Enrichr library LINCS L1000 Chem Pert
Set type: genes differentially expressed after treatment with a drug or compound
Resource: https://clue.io/

Up-regulated or higher (26):
ELOC, BRCA2, ATRX, GMNN, ASGR2, ITCH, APOC4, GREM2, KCND3, ASH1L, TENT4A, DPYD, STK10, CLTA, LMF2, ARHGAP28, CLPX, CLCN7, NOTCH1, GHR, GREM1, CCKAR, IDH2, SMC1A, EBP,
RAB27A

Down-regulated or lower (38):
ABCG1 ABHD5 ALPG ANO10 AOX1 ARHGEF6 CD320 DYNLL1 GART GDI2 GJB3 IGFBP1 IGHA1 IGHM IL16 INO80B IPO7 KIF18B LHX1 MVB12B NPEPL1 NQO2 NRP2 PLXNA1 PPP1R14B
PRX REEP4 RGS5 RPA1 RPL18 RREB1 SIKE1 SLC35A1 SOX11 SYNRG TIMM9 TMEM109 ZKSCAN4
